Genes Up-Regulated In Neuro2a Htt25Q-ni Vs Htt72Q-ni Vs Htt72Q-i: Transcriptional Signature 1 PMID28743452
Homo sapiens, Enrichr library HDSigDB Human 2021

Study: PMID:28743452
Set type: gene signatures collected for Huntington's disease research
Resource: https://www.hdinhd.org/

Genes (156):
ADORA2A, ANXA2, ANXA2P2, ANXA5, APLP1, ATF4, ATG101, ATG13, BHLHE40, BHLHE41, BMP2K, BNIP3, BNIP3L, BRD4, CALCOCO1, CAPN2, CCNG2, CDKN2A, CEBPB, CISH, CRYZ, CTSA, CTSD, DDAH2, EAF1,
EEF2, EGLN1, EGLN3, ENO1, ENO2, EPM2A, ERO1A, FAM50A, FBXO25, FDFT1, FLOT1, FOS, FOSL2, FOXO3, FTH1, FTL, GAA, GABARAP, GABARAPL1, GABARAPL3, GADD45G, GRHPR, GRN, GYS1, H1-4,
HDAC5, HEXB, HK1, HK2, IFNAR2, INSIG2, IQCB1, JMJD6, KDM4A, KDM5B, KSR1, LDHA, LGALS1, LGALS3, LSP1, MAFF, MAP1LC3A, MAP1LC3B, MAP1LC3B2, MAP2K1, MARCHF9, MED15, MKRN1, MKRN4P, MRPL24,
MYH9, NAMPT, NAT9, NDRG1, NEU1, NFE2L1, NFE2L2, NUMBL, P4HB, PADI3, PAFAH1B3, PAPSS1, PFKL, PFKP, PGAM1, PGAM4, PGK1, PGM2, PHGDH, PINK1, PKM, PKP2, PLA2G12A, PLIN3, PLK3,
PLOD2, PPARD, PPARG, PPME1, PPP1R3B, PPP2R1A, PRKAR1A, PRNP, PSAP, PYGL, RAB7A, RACK1, RAP1B, RAP1BL, RASSF1, RORC, RPL10A, RPL12, RPL13A, RPL18, RPL18A, RPL19, RPL28, RPL3, RPL36,
RPLP0, RPLP0P6, RPS12, RPS14, RPS15, RPS18, RPS19, RPS3, RPSA, RPSA2, RUNX2, RUVBL2, SEMA6B, SERINC3, SERTAD1, SGPL1, SLC2A1, SLC3A2, SNCB, STOM, TBL2, TMEM43, TPI1, TPT1, TPT1P8,
TRIB3, TUBB6, UBA52, ULK1, VAT1, ZBTB7B
